# BC-61-ZY95_10uM

Organism: Homo sapiens
Source: Harmonizome dataset NIBR DRUG-seq U2OS MoA Box Gene Expression Profiles
Set type: drug perturbation
Association: gene-drug perturbation associations by differential expression of gene following drug perturbation
Measurement: gene expression by RNA-seq

Dose=10uM (Novartis)

Increased expression (384):
TIMP1, MT2A, EIF4EBP1, ATF4, KRT81, RPS2, VGF, RPL19, SLC1A5, KISS1, RACK1, NNMT, RPL15, RPL28, RPL7A, TRIB3, RPLP1, PHC2, RPL13A, GPX4, SERF2, EEF1D, NUPR1, MRPL13, PHGDH,
EIF1, NOP53, HRNR, RPL29, MT1E, ECI1, RPS18, PCK2, RPS19, RPL4, TGM2, TMSB10, RPL8, RPL3, SDC4, SQSTM1, ETV4, CCN2, CD63, PYCR1, COX6A1, CCND2, GSTP1, LY6E, FTH1,
INSL4, SAA2, MZT2B, MZT2A, SLC3A2, KIFC3, PPIB, MAP2K3, NTRK1, ZNF593, ITM2C, KRT18, SAA2-SAA4, RPS8, MAFF, CSRP1, GDF15, COX4I1, CDPF1, RPL23, DDIT4, CIAO2B, CST3, GNG11, TXNRD1,
RPL37, SHC1, C19orf33, RPL12, CDC20, RPS9, RPL10A, MS4A15, CHAC1, TNFRSF12A, RPSA, PFN1, SHMT2, IMPDH2, BLVRB, FAU, ERCC1, ATP5MC2, S100A6, RPLP2, UXT, HAX1, RPS27, COX6B1, TADA3,
PFDN5, HERPUD1, ASS1, ZYX, ETHE1, KCNG1, AKR1A1, RBCK1, MCL1, CEBPB, VIM, BAX, IL18, ITGB5, YBX3, FKBP9, SLC25A6, SSR4, BCL2L1, SLC7A5, TM4SF1, RHOF, HMGA1, RPL41, GRINA,
SMOX, GLRX, EFHD2, RPL22, TRAPPC6A, UPP1, LRP10, SNRPD2, RNF145, AURKAIP1, C11orf24, TMEM219, KLF2, SLC25A39, TRMT112, G0S2, NR4A3, DDX39B, BLOC1S1, RPL26, JDP2, PHLDA3, TRAF4, RPL18A, RELB,
NQO1, MPG, RPS4X, LYPLA2, SLC25A37, RPS5, FHL2, PHB2, MT1H, CTPS1, ID3, NR4A1, UBA52, PSME1, PTGS1, FOSL1, MIMS2, DMBT1, TREM2, MCRIP2, UBALD2, ERGIC3, GOLT1A, EIF3K, CDC42EP1,
ENO3, NFKB2, DNMBP, A2M, NPC2, SESN2, RPL35, DCLK1, LAMA1, CSNK2B, ASNS, RPS19BP1, NFKBIE, PPP3CA, GSTO1, TLE5, APRT, ITGA3, EIF3F, IER2, RNPEPL1, ETV5, FAAP20, TRIM56, SYTL3,
NBEAL1, EIF3L, PLXNA2, WDR45, RHOC, EIF3D, OAS1, TMEM134, C8orf82, NLRP3, ANTKMT, BBC3, SSR2, TMED3, EEF1A1, SOD2, MCRIP1, TNS4, ANTXR1, MRPL51, SELENOP, RPS10, SLPI, NDUFB9, SMIM29,
CITED2, GPR176, POLR2G, GRN, RFNG, CCL3, PMEPA1, ABHD14B, NSMF, SLC48A1, SLC7A11, DHRS3, DCTD, CCDC85B, LTB, LRRC75A, SMAGP, NOP10, RTL8A, IER3, ZNF219, NME2, RPS25, RAPGEF3, EPHA2,
FAM3A, RALY, DDOST, NOSIP, BCAT1, RPL27A, RNASE1, TGFA, PSMB8, NOP16, SUN3, LIMCH1, SPOP, STX10, LCE1C, TPT1, PRDX5, RPL11, GMFG, TXNRD2, IGFBP5, PLK3, TLCD5, WWC1, MTMR14,
HLA-A, IFITM3, RPL35A, AEN, FAM43A, S100P, TAPBP, EIF3G, WDR74, UBE2QL1, MYC, RBMS2, SLFN5, SOX8, S100A11, GRAMD1B, TUBA1C, KCNH8, ZNF598, CD44, AIMP2, QRFPR, ST3GAL1, CREB5, CHPF,
ANKRD11, AXIN1, IGFBP7, CLMB, RPS6, NBDY, CD59, PABPC1L, PPP1R18, MOK, RPL31, SAPCD2, SYTL1, KANK3, RGL2, ARPC1B, C3, CLDN1, COQ8A, EMILIN2, ANKRD1, NOP2, YIPF3, ARHGEF2, IL11,
PSMG4, RPS24, AVPI1, CES2, OLFM1, CYFIP2, C8orf33, TSC22D3, TAF10, GPAA1, EPHB6, PITPNC1, PPP1R35, NDUFB11, RPL36, BTG1, MGAT5, MT1X, LIMD2, CCNI, IL6, EMD, EEF2, EXT1, BEST1,
PLCD3, ESRRA, RNF181, ZDHHC4, SCG5, RASIP1, MAGED2, PDLIM4, C11orf68, RPL6, NAXE, NMNAT2, PUS1, GPX1, ELOB, TKFC, MYL12A, ARHGAP23, PTPRN, EXOSC4, SLC1A4, ERP29, SLC20A1, ELP5, TM9SF4,
ABTB1, RBM42, DGUOK, IFI27L2, H6PD, YWHAB, COQ7, CDC42EP2, ANTXR2

Decreased expression (417):
REXO2, AP1M2, DHRS2, SCD, TPM1, PDLIM1, RRM2, JPT1, CLPTM1L, CENPM, CALR, HSPB1, MAGED1, CNN1, EDN2, PDXK, ANXA2, CRABP2, SH3D19, MRPL14, TFDP1, FADS2, PDZD2, WNT11, COL1A1,
FOXS1, CLDN4, ERG28, DHCR7, C1orf198, CCT7, KRT75, FDFT1, HSD17B4, TMSB4X, PRDX1, GLS2, CENPX, TPI1, SDF2L1, ATOX1, GADD45B, PFDN1, HSPA1A, GINS2, EEF1A2, FZD2, HNRNPD, MYL6, RBM3,
TAGLN, MTCH1, MVD, MFAP2, SCX, PSMD2, THY1, LMCD1, CCNE1, VPS72, ANXA6, LSM7, HDGFL2, TK1, GLIPR2, CALM2, CRYAB, MVP, SIVA1, CALB2, DNAJB2, TMEM109, UBE2C, NF2, HNRNPA2B1,
MELK, HMGCS1, AP2S1, PSMC3, POLR2E, XRCC6, CD70, NES, CPA4, STMN1, SLC25A1, TUBA1B, CCDC167, UNC13D, PGRMC2, VCP, DTYMK, DNAJC8, HRCT1, SNRPA, C1QTNF2, FEN1, CSE1L, RPS29, QPRT,
DEF8, LMBR1, HAUS8, MAB21L4, E2F1, STEAP3, ANAPC15, SMAD6, TNNT2, MKI67, PSMD3, NDUFAF8, RAB7B, NDUFA9, FUS, MXD3, PARP2, SAFB, TMEM37, ENO1, CAVIN1, PMF1-BGLAP, LOC112694756, POLA2, AKIP1,
PKMYT1, PTK7, MCM4, SYNPO, ARHGEF40, SLC12A7, CKB, MCM7, AHNAK2, PSMD8, HSP90AB1, L1CAM, DPYSL3, ZWINT, YWHAQ, RAB15, GPC1, FANCA, FOXP1, ENO2, TEF, MUSK, FASN, RPN1, KEAP1,
SERPINE1, CNN3, SUMO2, SOAT2, RNF138, TAGLN2, FOXO6, BIRC5, KANK2, ID1, CTSL, SERPINH1, SMG9, EIF5AL1, CCDC24, FSTL1, MAP7D1, MED16, CKAP2L, MAGED4B, RAD9A, WNT6, OLFML3, KRT80, MSMO1,
NPLOC4, CREB3L1, NPPC, AP2M1, INSIG1, TCF19, GPRC5A, NPPB, METRNL, ACO1, PAFAH1B3, SH3BP5, MCM3, PACSIN3, FSTL3, CBX2, CSDC2, PTMA, GLO1, MICOS10, DCBLD1, RTN4R, CDC6, CRELD2, PRPF8,
MPP2, ACKR3, MRPS34, KIF22, PGAM4, TUBA3C, MINDY4, DDAH2, TUBA4A, TUBB4B, EHD2, CLIC3, FIBCD1, GSTM4, MANF, BIRC7, PPP1R13L, ATP5MC1, SMARCB1, ASL, C5orf46, PCLAF, TMEM9, RRP36, USP5,
MTHFD1, BAIAP2, HIRIP3, KCNJ3, SYNGR3, MCM5, MMP24, ANP32E, HNRNPAB, CDCA5, SOX18, ARSI, CCBE1, ADORA1, MRPL30, MYH9, SNRPG, THOP1, MYBL2, DENR, MVK, ANXA8L1, NT5DC2, MICALL2, MAPK1IP1L,
EIF6, DNAJB1, MICA, LOXL1, CLU, PLCB3, ABHD12, FHOD1, DYSF, FAM50A, SAC3D1, SRSF2, NAP1L4, TRAPPC1, SERTAD3, RASSF4, SREBF1, GET4, SPATA33, HNRNPDL, CLTA, C6orf136, PDLIM7, PGK1, MN1,
SNRPB, TNS3, DKK3, OBSL1, IDH2, NOTCH3, SNRNP70, EDARADD, UQCC2, RAP2B, CDK4, COL16A1, ABCF3, PPP1R7, CYCS, HACD3, PALM3, DEPP1, TACC3, P4HA2, MXRA8, EPHB3, SELENOK, RAB27A, DYNLL1,
KTN1, SUPT16H, SKA1, PLEKHG3, EIF4E2, ESPL1, HDAC2, HOMER3, RBFOX2, TLN1, TGFBI, ROGDI, PCYT2, RRM1, EIF3C, CCDC80, NUDT16L1, CLSPN, CA12, PGRMC1, RHOBTB3, ESYT1, HMGB2, EPHB2, DNMT1,
CENPN, UCP2, ASF1B, NCAPH2, ARL4C, ATP6V0D1, PPP2R1A, TAF6, GPR162, PINK1, ATP6V0C, UBE2T, DHX9, PLEKHO1, SPARC, CDCA3, RARG, FXYD6-FXYD2, APOBEC3B, LAPTM4B, JUN, ZW10, TBCB, PAQR4, CGB8,
MLF2, RUNX2, DNAJC9, NPEPPS, NDUFC2, FAM47E-STBD1, HDLBP, TREX1, LPCAT3, CDKN2D, TEAD2, KPNB1, NUP62, RASSF7, ANO8, CYB5A, RASA4B, TFRC, CDK1, GP6, MRPS11, GALK1, COTL1, WFS1, MRGBP,
PFKP, SNX8, ELAVL1, KHK, PLIN3, ADGRG1, SAMD11, TUBB2A, SSC4D, UQCR10, LOXL4, ALDOC, HAPLN3, PALLD, SPAG5, NDUFS2, LRRN1, LACTB, TEDC2, MARCKSL1, LDHA, HYAL2, CDKN2C, KIF3C, PAF1,
HMOX2, CGB3, TRIP10, TBCD, UBB, TIAM2, MYRF, PGP, TP53I11, MRPL49, RNF187, MRTFA, EVL, TMEM97, SUV39H1, SDC1, TAC4
